Gene set: nortriptyline-7300
Species: Homo sapiens
Database: Harmonizome dataset CMAP Signatures of Differentially Expressed Genes for Small Molecules
Set type: small molecule perturbation
Association: gene-small molecule associations by differential expression of gene following small molecule perturbation
Measurement: gene expression by microarray

Increased expression (99):
- ACVR1B (activin A receptor type 1B)
- ADAM8 (ADAM metallopeptidase domain 8)
- AMIGO2 (adhesion molecule with Ig like domain 2)
- APOC4 (apolipoprotein C4)
- ARC (activity regulated cytoskeleton associated protein)
- ATPAF2 (ATP synthase mitochondrial F1 complex assembly factor 2)
- BAZ1B (bromodomain adjacent to zinc finger domain 1B)
- C1orf54 (chromosome 1 open reading frame 54)
- CCN1 (cellular communication network factor 1)
- CDH1 (cadherin 1)
- CHRNA10 (cholinergic receptor nicotinic alpha 10 subunit)
- CLN6 (CLN6 transmembrane ER protein)
- COL8A1 (collagen type VIII alpha 1 chain)
- CREB3L1 (cAMP responsive element binding protein 3 like 1)
- CTIF (cap binding complex dependent translation initiation factor)
- CYP39A1 (cytochrome P450 family 39 subfamily A member 1)
- DCN (decorin)
- DDN (dendrin)
- DHODH (dihydroorotate dehydrogenase (quinone))
- DIPK1A (divergent protein kinase domain 1A)
- DRP2 (dystrophin related protein 2)
- DUSP8 (dual specificity phosphatase 8)
- EPHB2 (EPH receptor B2)
- EPS8L1 (EPS8 signaling adaptor L1)
- FLJ11292
- FOXO1 (forkhead box O1)
- FYB1 (FYN binding protein 1)
- GABARAPL1 (GABA type A receptor associated protein like 1)
- GPR68 (G protein-coupled receptor 68)
- GUCY1B1 (guanylate cyclase 1 soluble subunit beta 1)
- HAPLN1 (hyaluronan and proteoglycan link protein 1)
- HDAC11 (histone deacetylase 11)
- IFT140 (intraflagellar transport 140)
- INPP4A (inositol polyphosphate-4-phosphatase type I A)
- INSIG1 (insulin induced gene 1)
- IRF2BP1 (interferon regulatory factor 2 binding protein 1)
- ITGB2 (integrin subunit beta 2)
- ITPR2 (inositol 1,4,5-trisphosphate receptor type 2)
- JUND (JunD proto-oncogene, AP-1 transcription factor subunit)
- KLHL18 (kelch like family member 18)
- LILRA1 (leukocyte immunoglobulin like receptor A1)
- LOC257152
- LOC399491
- LOXL3 (lysyl oxidase like 3)
- LRP1 (LDL receptor related protein 1)
- LSM4 (LSM4 homolog, U6 small nuclear RNA and mRNA degradation associated)
- MARS1 (methionyl-tRNA synthetase 1)
- MED25 (mediator complex subunit 25)
- MFHAS1 (multifunctional ROCO family signaling regulator 1)
- MINDY2 (MINDY lysine 48 deubiquitinase 2)
- MMP14 (matrix metallopeptidase 14)
- MVK (mevalonate kinase)
- MYRF (myelin regulatory factor)
- NEK11 (NIMA related kinase 11)
- NFATC4 (nuclear factor of activated T cells 4)
- NKX6-1 (NK6 homeobox 1)
- NUP62CL (nucleoporin 62 C-terminal like)
- NUPR1 (nuclear protein 1, transcriptional regulator)
- OAS1 (2'-5'-oligoadenylate synthetase 1)
- PASK (PAS domain containing serine/threonine kinase)
- PAX3 (paired box 3)
- PCDHGA10 (protocadherin gamma subfamily A, 10)
- PILRA (paired immunoglobin like type 2 receptor alpha)
- PLAG1 (PLAG1 zinc finger)
- PLCH2 (phospholipase C eta 2)
- PLXNA3 (plexin A3)
- PMCHL1 (pro-melanin concentrating hormone like 1 (pseudogene))
- POU5F1B (POU class 5 homeobox 1B)
- PRKCA (protein kinase C alpha)
- PRO2964
- PTPN21 (protein tyrosine phosphatase non-receptor type 21)
- RAB31 (RAB31, member RAS oncogene family)
- RAC3 (Rac family small GTPase 3)
- RGS10 (regulator of G protein signaling 10)
- RNF6 (ring finger protein 6)
- RS1 (retinoschisin 1)
- RTEL1 (regulator of telomere elongation helicase 1)
- RUNX1-IT1 (RUNX1 intronic transcript 1)
- RUSC2 (RUN and SH3 domain containing 2)
- SBNO1 (strawberry notch homolog 1)
- SLC25A21 (solute carrier family 25 member 21)
- SMPD2 (sphingomyelin phosphodiesterase 2)
- SNCA (synuclein alpha)
- STAC (SH3 and cysteine rich domain)
- TGFB2 (transforming growth factor beta 2)
- TIAM1 (TIAM Rac1 associated GEF 1)
- TLE4 (TLE family member 4, transcriptional corepressor)
- TLN2 (talin 2)
- TMEM176A (transmembrane protein 176A)
- TMEM63A (transmembrane protein 63A)
- TNFRSF25 (TNF receptor superfamily member 25)
- TSBP1 (testis expressed basic protein 1)
- TTC9 (tetratricopeptide repeat domain 9)
- TTLL7 (tubulin tyrosine ligase like 7)
- VCAM1 (vascular cell adhesion molecule 1)
- VWA5A (von Willebrand factor A domain containing 5A)
- WDR62 (WD repeat domain 62)
- ZNF280A (zinc finger protein 280A)
- ZNF783 (zinc finger protein 783)

Decreased expression (99):
AAAS, ADGRA3, AIRIM, ANKFY1, ANXA2P3, APLP1, ARHGAP11A, ASTE1, BBS10, BCL2A1, BIK, BRIP1, BSPRY, C10orf88, C6orf47, CASP8AP2, CCP110, CCS, CDKN2D, CFAP44, CNNM4, CRELD1, CST6, CUL9, CYBC1,
CYP17A1, CYP26B1, DCLRE1B, DHRS11, DIP2A, DLK1, ELOVL4, EML4, F3, FAAP24, FAM50B, GABPA, GDAP1, GNA13, GRAMD1B, GUF1, H1-3, HAS2, HDAC4, HPS6, HSD3B2, IGFLR1, JCAD, KIF18A, KISS1,
MBTPS2, METTL16, MKLN1, MNX1, MON1B, MRPL52, MRPS27, MTERF1, MUTYH, NCS1, NDUFAF7, NHLRC2, NME5, NUBPL, OPA3, OSGEPL1, OTUB2, PLAC1, PPP1R9A, RAB23, RNF19A, RRN3, S100A3, SERPIND1, SETBP1,
SGMS1, SH3TC2, SLC25A10, SLC27A3, SPAG16, STAR, TAF13, TCTN1, TMEM209, TNRC6B, TRAF5, TRMT2A, UEVLD, UNC13B, USB1, USP27X, USP8, XK, YJU2, ZC3H12A, ZNF212, ZNF230, ZNF816, ZNF84
